Gene list: K562 DECITABINE 10NM 24H
Species: Homo sapiens
Database: Enrichr library Sciplex Drug Perturbation Signatures 2025
Set type: genes differentially expressed after treatment with a drug or compound
Resource: https://jaspar.elixir.no/

Up-regulated or higher (500):
XRCC5, YWHAE, RCOR3, MPHOSPH10, COP1, RBM15, ZNF282, BAZ1B, NUP160, KRT8, TRIP11, MUC5AC, RALGAPB, GOLPH3L, KPNA6, MED13L, GATAD2A, ZCCHC7, CMSS1, SMC4, VRK1, CERS6, QSER1, MTDH, UBE2Q2,
FBXO11, GMPR, NRAS, UBL4A, RPL32, RPL13A, PAPOLA, RPLP0, TRIM37, GAN, SLC25A37, ZNF609, URB2, SWI5, MARCHF3, PRAME, CCDC6, FAM120B, SLC29A2, SCMH1, CELF1, CALU, CTNNAL1, CAMK2G, KAZN,
LITAF, ARID1B, MEF2A, HADHB, GAPDH, PPIB, PTPRJ, ALDH3A1, USP49, SLC30A5, RAPGEF1, NUP107, CDC45, HBZ, FNBP4, PRP4K, EZH1, IQGAP2, STAT6, HBA1, RPN1, BACH2, ELL2, TPR, KAT2B,
FBXL17, GPATCH8, NUP43, RBFOX2, NLRP1, PDE8A, OGDH, RPL3, CHD1, NKTR, DHX15, COX6A1, RMND1, EXOC6, LRPPRC, PUDP, ZMIZ1, GALNT10, EFCAB10, PKP4, BAZ1A, CHCHD3, ECE1, CPEB1, HMGCS1,
LSM14A, RHD, FUBP3, AKAP9, PPP4R1, SUGP2, COX8A, PIGL, MAP3K5, HMGA1, TBCA, SOCS4, STIL, EIF2AK1, ZMYND8, LSM8, MBTD1, SMIM44, MEIOB, MKRN3, RERE, HNRNPU, USP15, ACOD1, RELN,
NAP1L4, NUFIP2, HBE1, TCERG1, KDM2B, FRS2, ATP1B3, PCM1, LRIF1, MACROD1, BRD4, SACK1A, STAM, FYCO1, KIAA1958, MCF2L2, TNRC6B, AKAP1, NUP214, BRWD1, KLHL18, GAPVD1, PPP2R2A, SLC1A5, HIVEP1,
CUL1, ABCC4, CPEB4, ATXN10, ZNF276, TUBD1, TTC17, TOMM20, CDCP1, VKORC1L1, SFXN5, EPB41, LATS1, SAFB, LPIN2, RPL14, DYRK1A, KIF13A, GALNT6, TRIM56, STAT5B, MAP7, KAT6B, KDELR1, ARIH1,
GMDS, STAT3, EIF3K, RPL23, MAP3K20, TNIK, SPPL3, RNASE7, LARP4, UBE2G1, CNOT6, MECR, NFIA, UBAC1, PCSK7, WDHD1, ADGRL1, UBE2E1, MDM4, HP1BP3, MARCKSL1, DAND5, DIMT1, NOL8, FAM13A,
DDX6, ZNF644, UBR5, EIF4E, ELP4, SYNRG, ZEB2, UBA1, TMC6, FAM178B, MORC3, CARM1, LTN1, SMARCC1, NOL10, DIAPH1, RRAS2, POLR1A, XPO1, TXNDC12, RAB3GAP2, HNRNPC, DDX10, CMIP, NDUFAF6,
KLHL20, FHIT, SPPL2A, RPS3, CREG1, IARS1, ATP6V0E1, ARID2, INTS2, PISD, KIF20B, TIMP1, MAML3, RPN2, DCAF7, ITCH, SCFD1, NUP210, AFF1, HBG2, MYCBP2, DNAJC1, PSEN1, TPI1, APTX,
USP54, RLF, TATDN3, TNRC6A, VIM, NIPSNAP2, PAIP2, MYO3B, CS, RIPOR3, RALB, SPTBN1, DFFA, DDX56, DHRS3, GOLGA4, GTPBP4, IPO9, ORC3, FAM171A1, RTN3, AUH, PPM1G, MINK1, USP3,
RNF157, CLASP2, NAMPT, JAK2, IPO8, HERC1, RPS11, TET1, CARNMT1, ITGA2B, YTHDF2, HUWE1, NFE2L2, SLC16A1, KANSL2, ARK2N, SREBF2, PHF14, DNAJC11, UBE3C, XIAP, ARID1A, MZT2A, SMG6, ENOSF1,
NEMF, KLHL8, XRRA1, UBE2L3, ST3GAL1, HBG1, HNRNPF, FAU, DIAPH3, TRIM33, POLR1B, MTR, OLA1, MUSK, GAB3, PRKAA1, MOB1B, NSD2, GTF3C3, POLK, TMEM63B, SSR3, KCNN4, LARP4B, PDS5A,
LETMD1, RPL7L1, MAP4K5, GTF2H1, EIF4G1, USP8, FBXO28, EIF4G3, SRRM2, ARHGAP21, MDK, PRRC2C, PDSS1, LAPTM4B, ORC5, ZC3H7B, NT5C3A, STXBP5, ABCB10, MED15, EGFL7, SON, PABPC1, PIK3CB, SERPINA2,
RPS14, ANAPC5, OSBPL8, ACTG1, POLR2L, CHD1L, MYO19, SGMS1, GOLM2, KDM3B, PARK7, NCALD, MACROH2A1, PKN1, ZNRF3, LRRFIP2, MDN1, SFMBT2, PLS1, RHCE, TATDN1, MKRN1, GIT2, CLINT1, UHRF2,
IPO11, ILRUN, HS3ST3A1, CTCFL, KANSL1, TNFRSF1B, ANO10, ENO1, VCP, DCAF5, UTP20, SPOP, PDIA3, RSRC1, TM9SF3, CCDC91, NOL9, NCAPD3, UBE2K, CCT3, ST7L, ATF6, SRSF4, SPG7, PDS5B,
CHAF1A, CEP104, TUT4, FOXN2, SNRPD2, POLA2, MAN1A1, HS2ST1, PA2G4, URB1, MTHFR, CORO1B, SYNGR2, TTL, ABHD12, SAPCD2, BAZ2A, ZCCHC8, FOXO3, DENND4A, MFGE8, SP3, P4HA1, URI1, SP100,
SBNO1, HYOU1, LARP1, RPLP2, TFRC, UBR4, CMPK1, VPS72, NOSTRIN, EYA3, RPS6, XKR3, XRCC2, IGBP1, REEP5, GLO1, FAM133B, SKIC3, TANGO2, COMT, ACVR2A, MICAL3, TAGLN2, SRPK1, RORA,
USP48, RPLP1, SET, ELP2, ZNF367, PRKDC, ZNF721, ARB2A, CCDC82, DNAJC2, WRN, RPS28, XPO6, PPM1F, ADARB1, CPQ, PRKRIP1, TRAK1, FRYL, MED13, ELOVL6, RPL6, RUNX1, NR3C1, FAM117A,
MARCHF7, STON2, MCM4, PPP1R12A, REXO4, MYL4, PRDX5, SNU13, PLAGL1, PIGX, TRA2B, SF3B2, NPL, SIK3, PTPRA, MAPK1, STING1, RSL1D1, BCR, ABL2, PUM1, RSRP1, MCAM, KDM6A, RASSF3

Down-regulated or lower (500):
AATF, ABL1, ACSL3, ACSS2, ADAM17, ADAMTS14, ADAMTS3, ADD3, ADGRB3, ADGRV1, ADNP, AFF4, AFG1L, AGAP1, AGL, AGO3, AGPAT3, AHI1, AIG1, AK1, ALDH1A2, ALDOC, ALPK1, ANK3, ANKRD11,
ANKRD26, ANKS1A, ANP32B, ANTXR2, ANXA2, AP3B1, ARHGAP18, ARHGAP24, ARHGAP35, ARHGAP6, ARHGEF7, ARL15, ARL8B, ARPC1B, ASCC3, ASH1L, ASNS, ASXL1, ATAD3A, ATAD3B, ATF7IP2, ATG7, ATP13A3, ATP2A2, ATP5MC2,
ATXN7L1, AURKA, AXIN1, BAG6, BAZ2B, BCAP29, BCAS3, BCAT1, BCL2L1, BCL2L12, BCL2L13, BCORL1, BICRAL, BID, BRCC3, BRIP1, BUB1B, BZW2, CALN1, CANX, CAPNS1, CAPZB, CASK, CATSPERB, CAVIN1,
CBFA2T3, CCAR1, CCDC57, CCDC88A, CCM2, CCNY, CCSER2, CD164, CD2AP, CD44, CDC14A, CDC42BPA, CDCA2, CDIN1, CDKAL1, CELF2, CENPE, CENPF, CENPP, CEP152, CEP170, CEP350, CEP85L, CERT1, CFH,
CHD4, CNKSR3, CNTNAP2, COA1, COPA, COX19, CPED1, CRADD, CREB1, CREBBP, CSDE1, CSNK1A1, CSNK2A2, CSTF3, CSTPP1, CTBP2, CTCF, CTDSPL2, CUL3, CUTA, CWF19L2, CYRIB, DAAM1, DAZAP1, DDIT4,
DENND4C, DGCR8, DHX36, DHX9, DIP2A, DLG1, DLGAP3, DNAAF9, DNAH8, DNMBP, DNMT1, DOCK6, DSTYK, DYM, DYNC1H1, EDARADD, EDC3, EHBP1, EIF1, EIPR1, ELP6, ENSA, EPRS1, EPS15, ERBIN,
ESRRB, EWSR1, FAF1, FAM135A, FANCD2, FASN, FASTKD1, FBXL13, FBXO46, FBXO5, FBXW7, FDPS, FGF13, FKBP15, FLNA, FNDC3B, FNIP2, FOXJ3, FOXK1, FTH1, FTL, FUT8, GAB2, GAK, GART,
GBE1, GCLM, GDA, GFPT1, GGA2, GIPR, GK5, GLG1, GLUL, GLYR1, GNAQ, GNGT1, GNPDA1, GPHN, GRB10, GSE1, GSK3B, GTF2E2, GTF2F2, GTF3C2, GULP1, H2AC6, H4C8, HDAC8, HDGF,
HECTD4, HNRNPA2B1, HNRNPUL1, HOOK3, HSP90B1, HSPA5, HSPA9, IDE, IMMP2L, ING3, INPP5F, INTS1, INTS11, INTS8, JAK1, JARID2, JMJD1C, JUP, KANSL3, KAT7, KCNAB2, KDM4B, KDM5B, KHSRP, KIAA0319L,
KIDINS220, KIF11, KIF1B, KIF21A, KIF2A, KMT2C, KMT5A, KTN1, LARS1, LIN54, LIN9, LINS1, LMNA, LNX1, LRBA, LRP12, LTBP1, LUZP1, LYN, MACF1, MAGI3, MAML2, MAN1A2, MAP1B, MAP2K1,
MAP3K2, MAP4, MARCHF6, MAST2, MBD5, MCM7, MCU, MEF2C, MEIS1, MEIS2, MESD, METAP1, METTL8, MFN1, MIB1, MINDY2, MLEC, MOCOS, MORF4L2, MPC1, MTCL2, MTREX, MYB, MYO18B, MYO1D,
MYO9A, MYO9B, N4BP2L2, NAA15, NCAM2, NCLN, NCOA3, NCOA7, NCOR2, NDUFB7, NEDD4L, NEK7, NF1, NF2, NFAT5, NFATC3, NIBAN1, NIPBL, NKIRAS1, NLK, NLN, NOLC1, NPTN, NR6A1, NRDC,
NSMCE2, NSUN4, NUMB, NUP93, OGA, OSBPL3, OTUD5, OTUD7B, P2RX1, PACS1, PARD3B, PCCA, PCDH9, PCDHB16, PCED1B, PCMT1, PCNT, PDE3B, PDE4DIP, PDPK1, PDXDC1, PELI1, PGPEP1, PHF12, PHF19,
PHTF1, PI4KA, PIAS1, PIBF1, PIP5K1B, PKIB, PKM, POC1B, POFUT3, POLH, PPARD, PPIL2, PPP1CA, PPP2R5A, PPP2R5C, PRKAR2B, PRKCA, PRKCSH, PRPF40A, PSME4, PSPC1, PSPH, PTBP2, PTH2R, PTK2B,
PTP4A2, PTPRC, PXDN, R3HCC1L, RAB10, RAB11FIP1, RAB31, RABEP2, RABGAP1L, RAD51B, RAP1A, RBBP4, RBBP6, RBM6, RBMX, RESF1, REV3L, RFX2, RFX3, RICTOR, RNF213, RO60, ROCK1, RPL27A, RPS6KC1,
RPSA, RPTOR, RTF1, RTN4, RYR1, SASH1, SCAP, SCD, SCFD2, SCN9A, SEC11A, SEC24A, SEMA3A, SENP6, SEPTIN9, SESN2, SF3A3, SFXN1, SHROOM1, SIPA1L1, SLC25A21, SLC2A3, SLC35D4, SLC38A9, SLC44A2,
SLC6A8, SLC7A11, SLCO2B1, SMARCA4, SMPD4, SMYD3, SND1, SNRPB, SNX14, SNX29, SOD2, SORCS1, SORT1, SOS1, SOX5, SOX6, SPIDR, SRGAP2, SRGN, SRPK2, SRRM1, SRSF10, SSBP2, SSBP3, SSH2,
STAU1, STK4, SUFU, SUPT3H, SUSD6, SYMPK, TAF2, TAF3, TASOR2, TBL1XR1, TCF12, TENM1, TET2, TFDP2, TGFB1, THRAP3, TIAM2, TM9SF2, TMEM108, TMEM131, TMEM182, TMEM41B, TNPO2, TOGARAM1, TRAM1,
TRAP1, TRAPPC10, TRAPPC9, TRIM28, TRIM5, TRPS1, TSEN2, TTC21B, TTC27, TTC3, TTC7B, TTLL10, TUBGCP5, UBA6, UBAP2, UBE2H, UBE4B, UBN2, UBXN2A, UNC13B, UNK, USO1, USP32, USP33, USP47,
UTRN, VCL, VHL, VMP1, VPS13B, VPS13C, VPS54, VTI1A, WASF2, WDR70, WWOX, XPR1, YY1, ZBTB43, ZC3H3, ZC3H7A, ZC3H8, ZFPM2, ZFYVE16, ZFYVE28, ZNF106, ZNF124, ZNF804A, ZNF83, ZRANB2
